Amitraz-75 mg/kg in CMC-Rat-Heart-3d
Rattus norvegicus, Enrichr library DrugMatrix

Set type: genes differentially expressed in rat or human cells and tissues after a compound
Resource: https://ntp.niehs.nih.gov/drugmatrix/

Up-regulated or higher (264):
Cox17, Gstp1, Dennd2b, Ptgr1, Msl2, Adamts1, Hrc, Acsl1, Aqp7, Tcea3, Idh3g, Apoe, Alas1, Prdx2, Phlda1, Jade1, Ccng1, Hspa5, Stmp1, Gja1, Cisd3, Man1c1, Ubqln4, Arhgap21, Fam111a,
Junb, Pbld1, Rheb, RGD1564906, Tmem50a, Fmc1, Rps19, Ddx54, Ldhb, Kansl2, Acadl, Rps15, Hspb8, Enc1, Ppp2r1b, Per1, Ndufa5, Glod5, Dmac1, Dusp11, Usp2, Snx33, Npm1, Zeb1, Sec31a,
Cox5a, Tob2, Ier2, Mllt6, Samm50, Gbe1, Scn7a, Chd7, Id3, Pnpla2, Nedd4, Tmem82, Schip1, Stt3b, Clic5, Rnpep, Adora3, Prps1, Vegfb, Eif5, LOC100125365, Rps6, Selenop, Tln1, Stx4,
Lsp1, Clpp, Atp5po, Hddc3, Acaa2, Slc25a3, Srgn, Shank3, Dnajb9, Klf4, Tmem65, Plcg1, Abcc1, Bsg, Rangrf, Sparcl1, Mavs, Hprt1, Marchf6, Sptbn1, Mypn, Plpp7, Nnt, Tprg1l, Plk2,
Dsp, Lamb2, Wbp2, Coq10a, Depp1, Uso1, Ppp3ca, Zfp36, Ndufa10l1, Ptp4a3, Jun, Kmt5c, Dlc1, Rmi1, Acadm, RGD1561181, Cox6a2, Hdac5, Nr3c1, Ttc19, Rd3l, Ak3, Mybpc3, Dapk1, Cdk19,
Atp5pb, Phospho1, Cebpd, Cyb5b, Ivns1abp, Xirp1, Slc6a8, Btbd2, Ypel3, Jam2, Dhrs7c, Lmod2, Tcp1, Clic2, Grpel1, Plin3, Mlycd, Fos, Hspb6, Slc12a7, Cpd, Cd36, Ap2m1, Ppp1cc, Lamp1,
Tarbp2, Phldb1, Acox1, Mtus1, Lmcd1, Rack1, Ddc, Psmb7, Atp5mc2, Obscn, Mif, Atp5f1a, Rrad, Nlgn2, Hipk2, Hadhb, Abra, G0s2, Tjp1, Klf6, Ctsd, Isyna1, Notch1, Med1, Rpl10,
Mrps23, Bri3, Ntmt1, Wipf1, Ppargc1a, Golga7, Lix1l, Rgs2, Dcn, Gpc1, Herpud1, Ackr3, Cyp4b1, Tbpl1, Cops9, Use1, Utp3, Poglut3, Srsf5, Fgf9, Txnip, Adprhl1, Pecr, Btg2, Pkp2,
LOC120101643, Id1, Mylk3, Gpx3, Kcna2, Acadvl, Lamtor1, Gmpr, Wdr45, Spcs3, Thada, Pttg1ip, Hspa8, Ube2b, Ankrd10, Pdia3, Lrpprc, Psmd4, Armc10, Hip1, Npc2, Plxnb1, Bola1, Dock9, Trnt1,
Mat2b, Pccb, Egr1, Mfn1, Gpihbp1, Cops4, Ccdc47, Anxa5, Tnfsf12, Rbm10, Pmpca, Zfp36l1, Cpt2, Timcc, Chkb, Atf3, Pcbp4, Vdac2, Vps25, Ndufs7, Itga7, Map4k2, Ankmy2, Gsta2, Kgd4,
Slc25a4, Cryab, Tns1, Atp1b1, Ndufaf8, Tceal9, Trim72, Rpl12, Cd63, Tle5, Rps10, Pdk2, Mmrn2, Penk

Down-regulated or lower (335):
Acot13 Acss2 Acta1 Actr10 Adam15 Adnp Adsl Auh Akt1 Alas2 Aldh6a1 Amfr Araf Arf4 Arid2 Arl6ip5 Arl8b Atp5f1c Atp5f1d Atp5mc1 Atp5mc3 Atp5mf Atp6v0b Bach1 Bag3
Bckdhb Bfar Bmal1 Bpgm Brpf1 Btbd1 Btf3 Bzw2 C1qa C1qb C7h8orf82 Calm2 Card19 Casq1 Cav1 Cavin1 Cavin3 Ccdc141 Ccni Cd2bp2 Cd48 Cd74 Cdc50a Cfap20 Chchd3
Chpt1 Churc1 Ciao2b Cidea Cisd1 Ckm Clpx Col14a1 Col4a1 Col4a5 Col5a1 Col5a3 Col6a1 Col6a3 Cox7b Cox8b Cpt1b Cs Csrp3 Cstb Cycs Dazap1 Dhrs11 Dlg1 Dmac2
Dnaja2 Doc2g Dstn Dync1i2 Dynlt3 Dyrk2 Ece1 Eef1g Eef2 Ehd1 Ehd4 Eln Esd Etfb Fabp4 Fam120a Fam162a Fbxw5 Fermt2 Fhl1 Fhl2 Fitm1 Fth1 G3bp2 Gabarap
Gdi2 Glul Gpcpd1 Gpsm1 Grn Gspt1 Gtf2h5 Guk1 H2az2 Hacd2 Hadh Hand1 Hhatl Hibadh Hltf Hmga2 Hmgn3 Hnrnpk Hopx Hsbp1 Hspb7 Hspe1 Ibsp Idh3a Igfbp5
Immt Inha Inpp5a Iqsec2 Irf2bpl Irf7 Itgb1 Ivd Kank1 Kcnj8 Kcnt1 Kdelr1 Kiaa1191 Klf15 Klf9 Klhl41 Lamb1 Lamtor2 Ldb3 Ldha Ldhal1 Lgals1 Lgals3bp LOC120102456 LOC685548
LOC690109 Ltap1 Ltbp4 Macroh2a1 Mcrip2 Mdh1 Mdh2 Memo1 Mfap5 Mgp Mlip Morc3 Mpc1 Mrpl11 Mrpl27 Mrpl3 Mrpl41 Mrps16 Mrps30 Mrps35 Mrps7 Msl3 Msrb1 Mtch2 Mtmr2
Mtx2 Mxd4 Myadml2 Myl3 Napa Ndufa3 Ndufb10 Ndufb11 Ndufb2 Ndufb5 Ndufb7 Ndufb8 Ndufs2 Ndufs6 Ndufv2 Nek7 Nfib Nme2 Nptn Nrep Nudt3 Nudt4 Osgep Pabir1 Pacc1
Pacsin2 Park7 Pcbp1 Pdlim1 Pfdn5 Pgk1 Phpt1 Pla2g5 Plec Pln Pmm2 Pon2 Popdc1 Popdc2 Ppfibp1 Ppif Ppm1a Ppp2cb Prkar1a Prpf38a Prph Psenen Psma2 Psma4 Psma5
Psmc4 Psme1 Ptgr2 Ptpn11 Pts Pxdn Pxmp2 Rab5if Ran Rbbp7 Rbis Rcan2 Retreg1 Retsat Rhoc Rhot1 Rnase4 Rpl23 Rpl29 Rpl32 Rpl39 Rpl6 Rps11 Rps17 Rps20
Rps3a Rps8 Rpsa Rwdd4 S100a16 Sdhb Sdhd Selenof Selenow Septin2 Sert1 Sertad2 Setd3 Sgcb Sh3bgr Slc4a1ap Smad5 Smap2 Snrpb Sod2 Son Sorbs1 Sparc Spink8 Stard7
Stmn1 Sub1 Suclg1 Sulf2 Sypl1 Tacr1 Tceal8 Tcp11l2 Tfrc Thra Tie1 Timm10 Timm21 Tjap1 Tmcc2 Tmem147 Tmem14c Tmlhe Tmod1 Tmod3 Tnpo3 Tpm1 Tpm2 Tpm4 Tppp3
Tpt1 Trak1 Trak2 Tsc22d1 Tsc22d4 Tsen34 Tspan3 Tubb4b Txn1 Uba2 Uba3 Ube2j2 Ubl3 Ucp2 Ugp2 Uqcrc2 Uqcrh Urod Usp28 Usp3 Usp47 Vdac3 Vegfa Vim Vmp1
Wbp1l Wdr1 Wdr13 Wdr83os Wls Wsb2 Ybx1 Ybx3 Zc3h15-ps3 Zfp469
